# TERT

Organism: Homo sapiens
Source: Harmonizome dataset CM4AI KOLF21J CRISPRi Gene Perturbation Atlas
Set type: gene perturbation
Association: gene-gene perturbation associations by differential expression of gene A following perturbation of gene B
Measurement: gene expression by RNA-seq

telomerase reverse transcriptase. Telomerase is a ribonucleoprotein polymerase that maintains telomere ends by addition of the telomere repeat TTAGGG. The enzyme consists of a protein component with reverse transcriptase activity, encoded by this gene, and an RNA component which serves as a template for the telomere repeat. Telomerase expression plays a role in cellular senescence, as it is normally repressed in postnatal somatic cells resulting in progressive shortening of telomeres. Deregulation of telomerase expression in somatic cells may be involved in oncogenesis. Studies in mouse suggest that telomerase also participates in chromosomal repair, since de novo synthesis of telomere repeats may occur at double-stranded breaks. Alternatively spliced variants encoding different isoforms of telomerase reverse transcriptase have been identified; the full-length sequence of some variants has not been determined. Alternative splicing at this locus is thought to be one mechanism of regulation of telomerase activity. [provided by RefSeq, Jul 2008] (NCBI Entrez Gene Database, 7015)

Increased expression (240):
ZNF534, CD3E, AMIGO3, WFDC13, NR2F2, HRG, BTBD16, SLC10A6, SPAG6, NMUR2, THEMIS, HMX3, ATP1A4, ZAP70, TSHZ1, PTGS1, PRDM16, TRPC5OS, RDH16, TMEM52B, MTNR1B, COL22A1, WFDC10A, NAT16, RUNX3,
SH3TC2, TMEM45B, LRRC31, SLCO1C1, PSG11, RAI2, MMEL1, UROC1, CBLN3, TCN1, PIK3CG, CFAP99, CIMIP2A, PNOC, DPPA3, PCDHA5, UPK3A, PCDHB6, TRIM10, INHBB, CYP2E1, SLC16A11, SPINK4, ANKRD22, OR8A1,
SPOCK2, SERPINA11, LRRD1, CTRC, FBXL8, SCG2, AKR7L, CARD18, SOX18, CLEC19A, HLX, RAB41, CYP4F12, TRPV6, RFPL2, ARSF, ACOT4, PBOV1, TLX3, ELAVL4, PRKAG3, SIX6, TMPRSS11B, PRL, TYRP1,
FAM90A1, ARHGAP36, PAX8, UCN, PSORS1C1, ADGRA1, PLA2G12B, BNC1, SPRR2E, MLN, RSPH4A, SAMD7, MIOX, SIRPG, CDRT15L2, ACVRL1, TTR, PLA1A, PATE4, THBD, TEX19, TEKT1, LYL1, SCEL, PRSS38,
OR14J1, SLC17A3, CLEC18A, LOC124906010, FAM246C, SERPINB3, CD8B2, SMIM45, CFAP126, POU2AF2, MEIOSIN, TBXT, RGS8, PSG9, BCL2L15, LHX9, NFIX, GPR62, C2CD4A, DRD2, COX6A2, SYNE3, EDN2, LTB, FNDC9,
NACA2, DLK2, LRRC32, LRRC71, OR8H1, OR10AG1, ATP2B3, OR2L2, GPR50, HSPB9, IL12A, MAPK11, FZD1, UGT2A1, SERPINB11, FATE1, GC, C10orf53, CPA2, NPHS2, SLC6A12, NPFFR1, TDRD10, GOLGA6D, UGT2B11,
OR1M1, CAMK2A, KLF2, FCMR, CYP1A1, CMKLR1, CTAGE9, KHDC1L, STMND1, HSPA5, SPAG4, H4C16, MRPL10, C1orf210, PACC1, CREG2, RACK1, GUK1, NDUFV1, STMN1, ZNF552, UROS, FAM171A2, COMMD4, GPX4,
SHISAL2A, IFT22, POGLUT1, CHP1, KCNA7, TMEM88, PDK2, RFESD, THTPA, SOSTDC1, CFAP61, RPL7A, SF3B4, TUBA1A, TMPPE, CDH22, PCDHGB7, ZBBX, GDPD3, SPDYE17, MAPK8IP2, SRSF9, SAMD15, OSBPL5, MRPL11,
NEIL1, ZNF587B, CMIP, DPF2, DNM3, H2AC6, CD81, GOLGA5, ZNF608, KLRD1, DBP, CHRNA4, CUL2, APP, TUBB6, C3orf70, ZNF787, NDUFA12, SCML2, MAP2K5-DT, ACP2, IFITM1, OPTC, GABRG3, BCL7B,
RAMAC, FBXO8, RBM27, CDH23, NIPA2, BCL7C, ZC3HAV1L, CBX3, KCNK10, ATP6V1G2, APC2, HSF5, CLPB, NOL7, GOLGA6L9

Decreased expression (113):
- LSMEM1 (leucine rich single-pass membrane protein 1)
- HIP1 (huntingtin interacting protein 1)
- OCA2 (OCA2 melanosomal transmembrane protein)
- ZNF446 (zinc finger protein 446)
- TMC8 (transmembrane channel like 8)
- ADGRG1 (adhesion G protein-coupled receptor G1)
- FPGT (fucose-1-phosphate guanylyltransferase)
- CA4 (carbonic anhydrase 4)
- H4C1 (H4 clustered histone 1)
- SCN3A (sodium voltage-gated channel alpha subunit 3)
- RUFY4 (RUN and FYVE domain containing 4)
- GDF6 (growth differentiation factor 6)
- MYH15 (myosin heavy chain 15)
- CNTFR (ciliary neurotrophic factor receptor)
- KCNJ10 (potassium inwardly rectifying channel subfamily J member 10)
- CLIP4 (CAP-Gly domain containing linker protein family member 4)
- THPO (thrombopoietin)
- GADL1 (GAD like acidic amino acid decarboxylase 1)
- ARHGDIB (Rho GDP dissociation inhibitor beta)
- IZUMO4 (IZUMO family member 4)
- RGPD4 (RANBP2 like and GRIP domain containing 4)
- TNFSF4 (TNF superfamily member 4)
- RAMP3 (receptor activity modifying protein 3)
- ADAMTSL5 (ADAMTS like 5)
- SDSL (serine dehydratase like)
- CXCL1 (C-X-C motif chemokine ligand 1)
- PGLYRP1 (peptidoglycan recognition protein 1)
- KLHL6 (kelch like family member 6)
- RBM24 (RNA binding motif protein 24)
- PROZ (protein Z, vitamin K dependent plasma glycoprotein)
- VXN (vexin)
- GGTA1 (glycoprotein alpha-galactosyltransferase 1 (inactive))
- ACP3 (acid phosphatase 3)
- ERFE (erythroferrone)
- ENTPD3 (ectonucleoside triphosphate diphosphohydrolase 3)
- DNAAF6 (dynein axonemal assembly factor 6)
- H3-7 (H3.7 histone (putative))
- INSYN1 (inhibitory synaptic factor 1)
- PCDHGA9 (protocadherin gamma subfamily A, 9)
- DDTL (D-dopachrome tautomerase like)
- ITGB7 (integrin subunit beta 7)
- ERVV-2 (endogenous retrovirus group V member 2, envelope)
- CFAP210 (cilia and flagella associated protein 210)
- PRMT3 (protein arginine methyltransferase 3)
- C17orf100 (chromosome 17 open reading frame 100)
- MKX (mohawk homeobox)
- ECHDC3 (enoyl-CoA hydratase domain containing 3)
- SKA1 (spindle and kinetochore associated complex subunit 1)
- TTYH1 (tweety family member 1)
- NREP (neuronal regeneration related protein)
- ATG2A (autophagy related 2A)
- ABCC6 (ATP binding cassette subfamily C member 6)
- BRIP1 (BRCA1 interacting DNA helicase 1)
- GSE1 (Gse1 coiled-coil protein)
- LTBP2 (latent transforming growth factor beta binding protein 2)
- CD200R1L (CD200 receptor 1 like)
- H1-3 (H1.3 linker histone, cluster member)
- WDR5 (WD repeat domain 5)
- SNX10 (sorting nexin 10)
- CCNJL (cyclin J like)
- MPPED2 (metallophosphoesterase domain containing 2)
- ARHGAP21 (Rho GTPase activating protein 21)
- CHM (CHM Rab escort protein)
- ACOX3 (acyl-CoA oxidase 3, pristanoyl)
- BCL9L (BCL9 like)
- SPRED2 (sprouty related EVH1 domain containing 2)
- INTS1 (integrator complex subunit 1)
- PEA15 (proliferation and apoptosis adaptor protein 15)
- PCDHAC1 (protocadherin alpha subfamily C, 1)
- MSC (musculin)
- PATL2 (PAT1 homolog 2)
- PAFAH2 (platelet activating factor acetylhydrolase 2)
- SH2D4B (SH2 domain containing 4B)
- MKRN2 (makorin ring finger protein 2)
- TCOF1 (treacle ribosome biogenesis factor 1)
- LRCH2 (leucine rich repeats and calponin homology domain containing 2)
- IGHMBP2 (immunoglobulin mu DNA binding protein 2)
- MLLT11 (MLLT11 transcription factor 7 cofactor)
- CD276 (CD276 molecule)
- CXXC5 (CXXC finger protein 5)
- PGBD1 (piggyBac transposable element derived 1)
- BIRC2 (baculoviral IAP repeat containing 2)
- IL18 (interleukin 18)
- RAB33A (RAB33A, member RAS oncogene family)
- HMMR (hyaluronan mediated motility receptor)
- ARID3A (AT-rich interaction domain 3A)
- C22orf15 (chromosome 22 open reading frame 15)
- SEC61A1 (SEC61 translocon subunit alpha 1)
- ARPC3 (actin related protein 2/3 complex subunit 3)
- PUM1 (pumilio RNA binding family member 1)
- KCTD12 (potassium channel tetramerization domain containing 12)
- PPP1R16B (protein phosphatase 1 regulatory subunit 16B)
- EEA1 (early endosome antigen 1)
- ZNF680 (zinc finger protein 680)
- NUDT4 (nudix hydrolase 4)
- PTPRR (protein tyrosine phosphatase receptor type R)
- PTOV1 (PTOV1 extended AT-hook containing adaptor protein)
- PLEKHO2 (pleckstrin homology domain containing O2)
- GCNT4 (glucosaminyl (N-acetyl) transferase 4)
- SBF2 (SET binding factor 2)
- GK5 (glycerol kinase 5)
- COL5A1 (collagen type V alpha 1 chain)
- IRF2BP1 (interferon regulatory factor 2 binding protein 1)
- HSD17B1 (hydroxysteroid 17-beta dehydrogenase 1)
- GPR157 (G protein-coupled receptor 157)
- EIF1 (eukaryotic translation initiation factor 1)
- CDKN1A (cyclin dependent kinase inhibitor 1A)
- NPIPA1 (nuclear pore complex interacting protein family member A1)
- FBXO4 (F-box protein 4)
- DPYS (dihydropyrimidinase)
- PLAA (phospholipase A2 activating protein)
- MRPL14 (mitochondrial ribosomal protein L14)
- SPRING1 (SREBF pathway regulator in golgi 1)
